Organism: Homo sapiens
Source: Enrichr library LINCS L1000 Chem Pert
Set type: genes differentially expressed after treatment with a drug or compound
Resource: https://clue.io/

Up-regulated or higher (84):
- AASS (aminoadipate-semialdehyde synthase)
- ADH5 (alcohol dehydrogenase 5 (class III), chi polypeptide)
- AK2 (adenylate kinase 2)
- ALDH3A2 (aldehyde dehydrogenase 3 family member A2)
- APOE (apolipoprotein E)
- ARF6 (ARF GTPase 6)
- ARHGAP28 (Rho GTPase activating protein 28)
- ARHGAP33 (Rho GTPase activating protein 33)
- ARHGAP35 (Rho GTPase activating protein 35)
- ARL6IP1 (ARL6 interacting reticulophagy regulator 1)
- BATF (basic leucine zipper ATF-like transcription factor)
- BIRC5 (baculoviral IAP repeat containing 5)
- BSPRY (B-box and SPRY domain containing)
- C11orf71 (chromosome 11 open reading frame 71)
- C2orf42 (chromosome 2 open reading frame 42)
- CA12 (carbonic anhydrase 12)
- CA14 (carbonic anhydrase 14)
- CACNG4 (calcium voltage-gated channel auxiliary subunit gamma 4)
- CACYBP (calcyclin binding protein)
- CBFA2T2 (CBFA2/RUNX1 partner transcriptional co-repressor 2)
- CCDC59 (coiled-coil domain containing 59)
- CCNH (cyclin H)
- CDHR1 (cadherin related family member 1)
- CHRDL1 (chordin like 1)
- CLTA (clathrin light chain A)
- COL10A1 (collagen type X alpha 1 chain)
- COL1A1 (collagen type I alpha 1 chain)
- COPZ2 (coat protein complex I subunit zeta 2)
- CREBBP (CREB binding lysine acetyltransferase)
- CYLD (CYLD lysine 63 deubiquitinase)
- DERA (deoxyribose-phosphate aldolase)
- DGCR11 (DiGeorge syndrome critical region gene 11)
- DICER1 (dicer 1, ribonuclease III)
- DLAT (dihydrolipoamide S-acetyltransferase)
- DNAAF2 (dynein axonemal assembly factor 2)
- DPT (dermatopontin)
- DSG2 (desmoglein 2)
- DTL (denticleless E3 ubiquitin protein ligase adapter)
- DUSP5 (dual specificity phosphatase 5)
- EDA (ectodysplasin A)
- EGFR (epidermal growth factor receptor)
- EN1 (engrailed homeobox 1)
- EPOR (erythropoietin receptor)
- ERLIN1 (ER lipid raft associated 1)
- ETF1 (eukaryotic translation termination factor 1)
- FN1 (fibronectin 1)
- FOXC2 (forkhead box C2)
- GABRB3 (gamma-aminobutyric acid type A receptor subunit beta3)
- GCFC2 (GC-rich sequence DNA-binding factor 2)
- GHR (growth hormone receptor)
- GNB5 (G protein subunit beta 5)
- GPR107 (G protein-coupled receptor 107)
- GRIN2A (glutamate ionotropic receptor NMDA type subunit 2A)
- GRN (granulin precursor)
- GTPBP1 (GTP binding protein 1)
- HIGD1B (HIG1 hypoxia inducible domain family member 1B)
- HMOX2 (heme oxygenase 2)
- HNF4G (hepatocyte nuclear factor 4 gamma)
- HNRNPA3 (heterogeneous nuclear ribonucleoprotein A3)
- HOMER2 (homer scaffold protein 2)
- HSP90B1 (heat shock protein 90 beta family member 1)
- HSPH1 (heat shock protein family H (Hsp110) member 1)
- IGHM (immunoglobulin heavy constant mu)
- ITPR1 (inositol 1,4,5-trisphosphate receptor type 1)
- JPT2 (Jupiter microtubule associated homolog 2)
- KLHL21 (kelch like family member 21)
- LAP3 (leucine aminopeptidase 3)
- MELK (maternal embryonic leucine zipper kinase)
- NAXD (NAD(P)HX dehydratase)
- NOTCH1 (notch receptor 1)
- NPEPL1 (aminopeptidase like 1)
- OR10H2 (olfactory receptor family 10 subfamily H member 2)
- PCGF2 (polycomb group ring finger 2)
- PDE4A (phosphodiesterase 4A)
- PRCP (prolylcarboxypeptidase)
- PTK2B (protein tyrosine kinase 2 beta)
- REG1CP (regenerating family member 1 gamma, pseudogene)
- RHO (rhodopsin)
- SIRT3 (sirtuin 3)
- SORBS3 (sorbin and SH3 domain containing 3)
- SPAG7 (sperm associated antigen 7)
- SYK (spleen associated tyrosine kinase)
- TCP10L3 (t-complex 10 like 3 (pseudogene))
- ZNF586 (zinc finger protein 586)

Down-regulated or lower (28):
ADM, ALDH9A1, ALDOA, ANK2, ANKRD26, ARHGAP25, BMX, CALM1, CALU, CAPG, CHN2, CLEC1B, DDX3X, ENDOU, FBP2, GABBR1, GUF1, HK3, HS3ST1, IGFBP6, LYRM1, MAPKAPK2, NPEPL1, NR4A3, PLS1,
SESN1, SMNDC1, YRDC

Gene list: CPC008 VCAP 6H-tl hras26 brd-k01877528-10.0
